Organism: Homo sapiens
Source: Harmonizome dataset Tahoe Therapeutics Tahoe 100M Perturbation Atlas
Set type: drug perturbation
Association: gene-drug perturbation associations by differential expression of gene following drug perturbation
Measurement: gene expression by RNA-seq

Increased expression (100):
HSP90AB1, POTEF, APLP2, TOP2A, RACK1, GOLGA4, CCNL1, RPS12, RPLP0, NPM1, CALM2, MBOAT2, ARRDC3, FAM13A, TMBIM6, FNDC3B, CD47, GPRC5A, MAL2, RPL9, FHIP1A, RPS6, RPL30, DSTN, TOP1,
PCBP2, RPS23, ANXA5, BZW1, RPL12, BNIP3L, MSN, HSP90AA1, LDHB, ECT2, CKAP5, HNRNPDL, SLC2A3, EZR, VEGFA, RPS2, RPS17, EIF3E, TFG, RNF145, RPS8, NACA, GARS1, RPL11, UBA6,
RBM25, CBX3, NAMPT, SLMAP, TPM3, ANXA1, FTH1, CXCL8, ADAM9, ITGB1, BHLHE40, TM9SF3, TXNRD1, PRRC2C, ZFP36L1, MSMO1, CTNNA1, CLINT1, GPBP1, RPL37A, SEPTIN7, BIRC3, RPL17-C18orf32, CENPF, EIF4G2,
PEG10, EEF2, KTN1, RPL7, AREG, SREK1, PDIA3, SMC4, KIF5B, TMEM41B, HDGF, BCLAF1, RPL5, TMSB4X, HMGB2, HIF1A, TCEA1, DNAJC5, SUCO, UBC, CYP51A1, CD46, ACTR3, TMED10, FOS

Decreased expression (100):
- PTMA (prothymosin alpha)
- HSPA5 (heat shock protein family A (Hsp70) member 5)
- ACTG1 (actin gamma 1)
- AHNAK (AHNAK nucleoprotein)
- FTL (ferritin light chain)
- SAMD4A (sterile alpha motif domain containing 4A)
- LPP (LIM domain containing preferred translocation partner in lipoma)
- LAMC2 (laminin subunit gamma 2)
- EXT1 (exostosin glycosyltransferase 1)
- FBXO32 (F-box protein 32)
- TMSB10 (thymosin beta 10)
- ZSWIM6 (zinc finger SWIM-type containing 6)
- TM4SF1 (transmembrane 4 L six family member 1)
- PGK1 (phosphoglycerate kinase 1)
- PARP14 (poly(ADP-ribose) polymerase family member 14)
- PLEC (plectin)
- WSB1 (WD repeat and SOCS box containing 1)
- ITGA2 (integrin subunit alpha 2)
- SDC4 (syndecan 4)
- ALCAM (activated leukocyte cell adhesion molecule)
- PABPC1 (poly(A) binding protein cytoplasmic 1)
- LAMB3 (laminin subunit beta 3)
- S100A10 (S100 calcium binding protein A10)
- RNF213 (ring finger protein 213)
- ANXA2 (annexin A2)
- CTSB (cathepsin B)
- IFI16 (interferon gamma inducible protein 16)
- KRT7 (keratin 7)
- GAPDH (glyceraldehyde-3-phosphate dehydrogenase)
- CALR (calreticulin)
- GNB1 (G protein subunit beta 1)
- CCND1 (cyclin D1)
- RPL8 (ribosomal protein L8)
- H1-0 (H1.0 linker histone)
- EFNA5 (ephrin A5)
- MX2 (MX dynamin like GTPase 2)
- MARCHF6 (membrane associated ring-CH-type finger 6)
- VCL (vinculin)
- IGFBP3 (insulin like growth factor binding protein 3)
- PLAU (plasminogen activator, urokinase)
- GNAS (GNAS complex locus)
- RAB7A (RAB7A, member RAS oncogene family)
- NEDD4L (NEDD4 like E3 ubiquitin protein ligase)
- TEAD1 (TEA domain transcription factor 1)
- RIGI (RNA sensor RIG-I)
- ARID4B (AT-rich interaction domain 4B)
- SMURF2 (SMAD specific E3 ubiquitin protein ligase 2)
- DSG2 (desmoglein 2)
- ZNF207 (zinc finger protein 207)
- PGBD5 (piggyBac transposable element derived 5)
- MCU (mitochondrial calcium uniporter)
- SVIL (supervillin)
- MAP3K13 (mitogen-activated protein kinase kinase kinase 13)
- ZC3HAV1 (zinc finger CCCH-type containing, antiviral 1)
- MICAL3 (microtubule associated monooxygenase, calponin and LIM domain containing 3)
- KDM5B (lysine demethylase 5B)
- DDX60L (DExD/H-box 60 like)
- SH3KBP1 (SH3 domain containing kinase binding protein 1)
- ABL2 (ABL proto-oncogene 2, non-receptor tyrosine kinase)
- FBXO34 (F-box protein 34)
- ABTB2 (ankyrin repeat and BTB domain containing 2)
- ARIH1 (ariadne RBR E3 ubiquitin protein ligase 1)
- LOC112694756 (uncharaterized LOC112694756)
- KDM3A (lysine demethylase 3A)
- ARHGAP20 (Rho GTPase activating protein 20)
- ZBTB20 (zinc finger and BTB domain containing 20)
- LMO7 (LIM domain 7)
- ARHGEF3 (Rho guanine nucleotide exchange factor 3)
- RAB1A (RAB1A, member RAS oncogene family)
- RAB5A (RAB5A, member RAS oncogene family)
- SOX4 (SRY-box transcription factor 4)
- RBM47 (RNA binding motif protein 47)
- MT2A (metallothionein 2A)
- FBXO11 (F-box protein 11)
- CTNND1 (catenin delta 1)
- HNRNPH1 (heterogeneous nuclear ribonucleoprotein H1)
- HLA-B (major histocompatibility complex, class I, B)
- NF1 (neurofibromin 1)
- ETV6 (ETS variant transcription factor 6)
- MED13 (mediator complex subunit 13)
- TPT1 (tumor protein, translationally-controlled 1)
- CD2AP (CD2 associated protein)
- TIMP2 (TIMP metallopeptidase inhibitor 2)
- UBR5 (ubiquitin protein ligase E3 component n-recognin 5)
- PKM (pyruvate kinase M1/2)
- ASH1L (ASH1 like histone lysine methyltransferase)
- ACTN4 (actinin alpha 4)
- HNRNPU (heterogeneous nuclear ribonucleoprotein U)
- G0S2 (G0/G1 switch 2)
- RBM39 (RNA binding motif protein 39)
- LMNA (lamin A/C)
- TNFRSF21 (TNF receptor superfamily member 21)
- CAVIN1 (caveolae associated protein 1)
- SPATS2L (spermatogenesis associated serine rich 2 like)
- SPSB1 (splA/ryanodine receptor domain and SOCS box containing 1)
- INTS6 (integrator complex subunit 6)
- UBE2H (ubiquitin conjugating enzyme E2 H)
- AHNAK2 (AHNAK nucleoprotein 2)
- STAU1 (staufen double-stranded RNA binding protein 1)
- IFI6 (interferon alpha inducible protein 6)

Gene list: Erlotinib_NCI-H2347
Erlotinib perturbation in NCI-H2347 cell line (Tahoe Therapeutics)
